Gene set: Daptomycin_NCI-H460
Species: Homo sapiens
Database: Harmonizome dataset Tahoe Therapeutics Tahoe 100M Perturbation Atlas
Description: Daptomycin perturbation in NCI-H460 cell line (Tahoe Therapeutics)
Set type: drug perturbation
Association: gene-drug perturbation associations by differential expression of gene following drug perturbation
Measurement: gene expression by RNA-seq

Increased expression (100):
NPM1 TM4SF1 TXNRD1 CDH11 HSP90AA1 MDM2 CRIM1 SPTBN1 MKI67 ZC3HAV1 GRAMD1B IGFBP3 FN1 EIF3A HSP90B1 CANX SRRM2 ANTXR1 CALM2 LIMCH1 SLC2A13 ASPM CENPF PLEKHA5 ELL2
NEK7 SAMD4A CAPRIN1 COL8A1 MAML3 FLNA HSPA8 TRIP12 DYNC1H1 PBX1 TOP2A FUS GDA PDIA4 ASPH SET PRKD3 PDE3A SLC7A11 RPL4 RPL38 DNAJC5 IFIT2 ZNF804A AFG2A
TPM3 LAMB1 IFIT3 VPS13C ABCC2 TRIO ARID4B HNRNPU BAZ1A CKAP5 ANKRD28 ENAH KMT2C LAMA1 KDM3A CDK6 TMSB4X PTGR1 GOLGA4 LAMC1 CHML BZW1 IGF2BP3 CARD16 XRCC6
RPS3A GIGYF2 ZBTB38 NCKAP1 MTAP PAPOLA PTGES3 SMG1 ZEB2 RPS2 MBNL1 NAP1L1 ARHGEF28 MGAT5 ANK3 CBFB AHR SYNCRIP STIP1 MYOF PDE10A COL4A6 EPRS1 USP15 EIF5

Decreased expression (100):
CXCL8, CD55, RPLP1, TMSB10, RPL35A, GAPDH, LDHA, VIM, PSD3, AGAP1, MT2A, FTL, RPS23, ATP2B1, HSPD1, STC1, P4HB, FTH1, ADAMTS6, MCL1, AUTS2, NDRG1, RPL7, RACK1, B2M,
RPL31, RPL23, S100A6, PRKN, ERO1A, SLC2A3, HLA-A, RPS8, RPS19, KRT19, COL5A2, EIF1, PYGL, PITPNC1, PDLIM5, RPLP0, AKAP13, RPL26, PGK1, EGR1, NPAS2, RPL9, RABGEF1, NALF1, PABPC1,
PLCB1, TUBA1B, PHLDA1, RHOA, HMGA1, DTNA, RPS27, SMOC1, RPS21, PM20D1, RPS29, CITED2, TOMM20, RPL36, LOC112694756, LSAMP, RBPJ, LMAN1, RPS13, EXT1, RASSF8, MAP7, RPS14, DPP10, P3H2,
ATP5F1B, RPS20, GARS1, ULK1, ESM1, YBX1, UGCG, ATP1B3, PCBP2, TUBB4B, NCOR2, LAMA5, RPS24, RPS4X, ANXA2, CTNND2, SMYD3, KDM7A, RPL37A, RPL37, TUBB, SMURF2, RPL12, TIMP1, SCD
